Organism: Homo sapiens
Source: Enrichr library LINCS L1000 Chem Pert
Set type: genes differentially expressed after treatment with a drug or compound
Resource: https://clue.io/

Up-regulated or higher (113):
AASS, ABCA4, ABR, ACAA2, ACVR1, ADH5, AGRN, AKR1B1, AKR1C1, AKT1, ALDH4A1, ANKRD26, ANO10, APC2, APOC4, ARHGAP19, ARHGAP22, ARHGAP35, ARHGEF3, ASGR2, ATP2A3, ATXN2L, AURKA, BIRC2, BRAP,
BZW1, CACNA1G, CACYBP, CALHM2, CALM1, CAPG, CAPN9, CASC3, CCDC144A, CCDC81, CD24, CD300A, CDC42EP1, CDK10, CDKN2D, CEP76, CLCA2, CLN8, COLGALT2, COPZ1, CPD, CRELD2, DCAF11, DCK, DICER1,
DNASE2, EIF5, ENDOU, ERAL1, ERG, EYA2, FAIM, FLJ42627, FOXM1, GADD45B, GHR, GRN, GTF2H3, GUF1, H4C4, HBS1L, HEMK1, HLF, HUNK, ID4, IFT74, IGFBP1, IL27RA, INO80B, IPO7,
ITGB1BP1, ITPR1, JMJD7, JPT2, KCNA2, KIF5C, KNL1, LDAH, MAP2K2, NKAPD1, NOSIP, NR0B1, NR4A3, NRG1, OSBPL7, PAX4, PGAM1, PLCE1, PLS1, PPID, PPP1CA, PPP1R17, PTPN13, RAP1GAP, RB1,
RFX5, RNASET2, RNH1, RNPS1, RRN3, SGF29, STIMATE, TAFAZZIN, TANK, TCP11L1, TLCD3A, UTP25, ZNF148

Down-regulated or lower (38):
- AMDHD2 (amidohydrolase domain containing 2)
- AMOT (angiomotin)
- ASB1 (ankyrin repeat and SOCS box containing 1)
- CCNC (cyclin C)
- CDKL5 (cyclin dependent kinase like 5)
- CEP97 (centrosomal protein 97)
- CHML (CHM like Rab escort protein)
- CIB2 (calcium and integrin binding family member 2)
- CLOCK (clock circadian regulator)
- CNTNAP2 (contactin associated protein 2)
- CYP2D6 (cytochrome P450 family 2 subfamily D member 6 (gene/pseudogene))
- DAXX (death domain associated protein)
- DPYSL3 (dihydropyrimidinase like 3)
- EGFR (epidermal growth factor receptor)
- EIF3D (eukaryotic translation initiation factor 3 subunit D)
- FAM149B1 (family with sequence similarity 149 member B1)
- FPGS (folylpolyglutamate synthase)
- GLO1 (glyoxalase I)
- HROB (homologous recombination factor with OB-fold)
- KLF9 (KLF transcription factor 9)
- MBNL1 (muscleblind like splicing regulator 1)
- NMT1 (N-myristoyltransferase 1)
- NUP188 (nucleoporin 188)
- OXCT1 (3-oxoacid CoA-transferase 1)
- PDE4DIP (phosphodiesterase 4D interacting protein)
- RAD9A (RAD9 checkpoint clamp component A)
- RPN1 (ribophorin I)
- TDRD3 (tudor domain containing 3)
- ZNF783 (zinc finger protein 783)
- ZNF787 (zinc finger protein 787)
- ZNF79 (zinc finger protein 79)
- ZNHIT2 (zinc finger HIT-type containing 2)
- ZNHIT3 (zinc finger HIT-type containing 3)
- ZNHIT6 (zinc finger HIT-type containing 6)
- ZSCAN12 (zinc finger and SCAN domain containing 12)
- ZSCAN16 (zinc finger and SCAN domain containing 16)
- ZYX (zyxin)
- ZZEF1 (zinc finger ZZ-type and EF-hand domain containing 1)

Gene list: CPC005 A375 6H-pac 1-10.0
